SEMA4C
Homo sapiens, Harmonizome dataset LINCS L1000 CMAP CRISPR Knockout Consensus Signatures

sema domain, immunoglobulin domain (Ig), transmembrane domain (TM) and short cytoplasmic domain, (semaphorin) 4C.  (NCBI Entrez Gene Database, 54910)

Link: https://ncbi.nlm.nih.gov/gene/54910
Set type: gene perturbation
Association: gene-gene associations by differential expression of gene A following perturbation of gene B
Measurement: gene expression by L1000 assay

Increased expression (250):
GADD45A, SNAI2, HTRA1, ANXA1, S100A8, KRT14, TM9SF3, AHR, KRT7, KRT19, ATF3, FOXD1, MYOF, SERPINB2, AREG, CTSD, FTH1, RND3, PEG10, PTGER4, DSP, CCNA2, TFRC, XIC, HMOX1,
GPRC5A, H2BC5, SLC38A1, RBM34, H1-2, H2AC6, PLK2, MGLL, MAFF, AMIGO2, AMOTL2, AOC1, IER5, GJA1, HSPA1A, TMEM176B, PERP, SGCE, LAMP5, BLNK, PITX3, EMP1, BIK, BHLHE41, PLAAT3,
ADIRF, DYNLL1, MT1F, CX3CR1, NT5E, VNN1, GOLT1B, TMEM176A, MT1X, SIK1, NID2, CCNG2, S100A10, TFPI2, DKK1, PFKFB3, DHRS2, KRT17, PTK2B, CTSZ, ASS1, PLS3, AKR7A2, CA2, TNS3,
ATP6V1C1, VCAM1, STC2, SPATA20, HDAC9, PRNP, LAMB3, CEBPA, KRT23, DAB2, PAPSS2, VAMP8, H2BC12, CLTB, GRAMD2B, IFRD2, ANGPT1, COTL1, EFHD1, PXDC1, LOXL2, PEG3, ZNF395, TPM4, IPO13,
TRIM29, PLXNB2, NDRG1, LMNA, CCN2, SQSTM1, SPATS2L, S100A9, HMGA1, CRABP2, BCL3, HLA-DQA1, ARHGAP29, RAB29, RALA, OSBPL3, FXYD5, BBOX1, TUFT1, PHLDA2, TSPO, DEFB1, ADD3, EBNA1BP2, BEX1,
TPST2, MMP1, POLG2, GADD45B, S100A11, EIF5, LY6E, KRT15, RCAN1, TRAM1, SKAP2, CTNND1, GPX3, MBL2, KLK5, PTEN, G0S2, PPP1R15A, YWHAE, SLC25A32, TFPI, CD58, VTCN1, CARMIL1, PALLD,
RAP1B, HSPB1, ANGPTL4, PDCD6, RIDA, DNAJA1, MAP1LC3B, NEU1, CHIC2, THBS2, PRKCI, EVI2A, TPBG, CPM, S100A7, RUNX1, CRYAB, AZIN1, ANXA4, SERPINB5, TAX1BP3, DDX3X, PIK3CA, FOLR1, LAMB1,
FJX1, PMAIP1, APOL2, CA12, PLAUR, MMP7, RRAGC, TM4SF1, KRAS, HACD2, ID3, ADM, UPP1, SERPINA5, CSRP2, ENC1, KLF6, MPC2, EDN1, CAMK2N1, TRAPPC6A, RIPK4, TGFB1, TOB1, PABPC4,
PROM1, DENND1B, SLC39A4, GSTM3, SGK1, LOC105375355, CYRIB, HSPA6, RGS4, EFNA1, SERPINE1, GHITM, GLDC, INAVA, PDGFRA, KLK10, PTGES, RANGAP1, SUPV3L1, MIR22HG, SOX9, ITCH, LHFPL2, ADH5, OPN3,
GAS6, SPINT1, GPR137B, SLC2A6, SEPTIN11, PUF60, SERINC1, P3H2, SMURF2, MT1H, SWAP70, EPHA2, BID, FST, S100P, RBM47, KCNAB2, MET, YRDC, PLXNA1, GAREM1, SLC1A3, FNDC3B, DR1, AKR1B1

Decreased expression (249):
GAPDH, USP7, PLN, ANO10, DNMT3A, EIF1AY, TFF3, KDM5D, MYH11, HBB, CEACAM5, PRDX2, DES, LMO3, RPS4Y1, CPA3, GRIA2, IFITM1, LRIG1, IGFBP2, CD40, SOX11, ALDH1A1, PCSK1, PRUNE2,
SELENOP, LGR5, DPYSL3, SMARCA1, COL4A5, TMSB15A, MB, CDC20, PBX1, CASP2, CADPS2, MGP, CRISP3, SCGB1A1, NIBAN1, PAK1, PACSIN3, EPHB2, LDB3, ARPP19, FXYD6, OLFM1, GANAB, PRAME, FHL1,
CACNB2, GIMAP4, GSTT1, PGD, ALDH1A2, ACTG2, ACTB, SORL1, NTS, GPC4, RPL10, FOXM1, SFTPA2, IFITM3, ZDHHC6, UGT2B17, MSX1, GOLM1, RUFY3, ATP1A2, HCP5, RAB38, MSRB2, MANSC1, MYH10,
EIF2AK2, OLFM4, SERPINB9, PCP4, NUP85, CEACAM6, CD52, IKBKE, ZBED1, H1-0, MYO5C, LMOD1, HMGB3, CHKB, SIRT3, KLHL41, HMGB1, TMX4, MFAP4, QPCT, MYH2, ACTA1, GCA, CSRP3, MYL2,
NUSAP1, CYP2A6, HYOU1, FABP6, RPL13, TRAF5, SPARCL1, ATP8A1, SEMA6A, MYO1D, THYN1, ENO3, POMZP3, UNC13B, RUFY2, NQO2, PTH2R, PLA1A, TIMP1, ADH1B, SETMAR, TIA1, AMACR, COX6A2, PRC1,
TIMELESS, DEFA5, MKNK2, F5, CENPF, TNFSF13B, AQP1, NOVA1, EEF1A2, TXNIP, SVIL, SI, WFDC2, ACE2, TBL1X, DEFA6, STATH, KIF20A, GSTA4, GNAO1, NDUFB1, PLAGL2, SFTPD, CPS1, ANGEL2,
NES, PCLO, CASQ2, GREB1, IGFBP5, PTMA, PLCB4, TADA2A, SLC44A4, KPNA3, HS3ST1, GLB1L2, ALOX5, COL4A6, ELP1, SRP9, ATP10B, APOBEC3A, CYP2B6, IMPA2, LANCL1, ESD, TNC, RNASEH2A, ATP2A2,
GALNT7, FABP4, ST3GAL6, SERPINF1, ELAPOR1, CALML4, MYOZ1, DDHD2, PAFAH1B1, ELOVL6, KCNK3, MTARC1, RPN2, SH3BGRL, AOC3, BPIFA1, REG3A, GARS1, SLC26A3, CYFIP2, DMBT1, FOXN3, HNRNPL, KIF15, ARID4A,
PRPF19, SLC37A4, HP, STT3A, CCL21, GINS2, ASF1B, SRSF1, ENO2, CNN1, WDFY3, HSPB7, APOA1, GNPAT, WWC3, SLC26A2, ALDH3A1, LY6D, ATP5PD, SLC6A8, ARHGEF12, MPO, FGF13, OAS3, GPC3,
MYH6, ZBTB16, GPD1L, ROGDI, GYG1, COX7B, DHCR7, CPB1, NSMAF, CCND2, CKM, SRPRA, TTN, CKMT2, CPOX, CHGB, SLC25A12, RPS17, MICAL2, PTP4A3, ATRAID, DLGAP5, SLC24A3, GSAP
